Organism: Homo sapiens
Source: Harmonizome dataset LINCS L1000 CMAP Signatures of Differentially Expressed Genes for Small Molecules
Set type: small molecule perturbation
Association: gene-small molecule associations by differential expression of gene following small molecule perturbation
Measurement: gene expression by L1000 assay

Increased expression (38):
- ALB (albumin)
- CASP1 (caspase 1)
- CCNA1 (cyclin A1)
- CDC42EP3 (CDC42 effector protein 3)
- CXCL14 (C-X-C motif chemokine ligand 14)
- DAB2 (DAB adaptor protein 2)
- EPAS1 (endothelial PAS domain protein 1)
- EPHX1 (epoxide hydrolase 1)
- FBN2 (fibrillin 2)
- FLNA (filamin A)
- FRZB (frizzled related protein)
- GDPD5 (glycerophosphodiester phosphodiesterase domain containing 5)
- HNMT (histamine N-methyltransferase)
- HOMER3 (homer scaffold protein 3)
- IFI27 (interferon alpha inducible protein 27)
- ITGB4 (integrin subunit beta 4)
- LGALS3 (galectin 3)
- NDRG1 (N-myc downstream regulated 1)
- PCP4 (Purkinje cell protein 4)
- PEG10 (paternally expressed 10)
- PFKL (phosphofructokinase, liver type)
- PLAGL1 (PLAG1 like zinc finger 1)
- PTGER4 (prostaglandin E receptor 4)
- PTN (pleiotrophin)
- RHOBTB1 (Rho related BTB domain containing 1)
- RNF167 (ring finger protein 167)
- S100P (S100 calcium binding protein P)
- SDC1 (syndecan 1)
- SERINC3 (serine incorporator 3)
- SNCA (synuclein alpha)
- SOX4 (SRY-box transcription factor 4)
- ST6GALNAC2 (ST6 N-acetylgalactosaminide alpha-2,6-sialyltransferase 2)
- STK26 (serine/threonine kinase 26)
- TGFBI (transforming growth factor beta induced)
- TNS3 (tensin 3)
- TXNIP (thioredoxin interacting protein)
- UPP1 (uridine phosphorylase 1)
- ZFP36L2 (ZFP36 like 2 zinc finger CCCH-type)

Decreased expression (34):
1060P11.3, AGTR1, ALOX5AP, CNN3, CPS1, DEGS1, GALNT12, GAS1, GPATCH8, HNRNPL, HOXB2, IGHD, IGHM, KIAA0485, LIMA1, MUC4, MYH10, NAT1, NR4A2, PCLAF, PIP, PRKCH, RGS1, RGS10, SERPINB4,
SERPINE2, SLC1A1, SNRPB, SPARC, TCF4, TCIM, TCN1, TMEM230, TYMS

Gene set: BRD-K16947188_N-(2-ethoxyphenyl)-4-morpholino-6-(pyrrolidin-1-yl)-1,3,5-triazin-2-amine hw-gc-act07_HA1E_24.0_h_10.0_um
